Cd8 Memory Subsets Peripheral GSE148234 3
Homo sapiens, Enrichr library RNAseq Automatic GEO Signatures Human

Study: GSE148234
Set type: genes differentially expressed between conditions of a GEO RNA-seq study

Up-regulated or higher (250):
ABAT, ACTA2, ADAM8, AHNAK, AIM2, AKT3, AL078584.1, ALDH4A1, ALOX5AP, ALPK2, ANKRD13D, ANXA2, ANXA4, APLP2, APOBEC3G, APOBEC3H, APOBR, APOL2, ARAP2, ARHGAP35, ARID5B, ASXL2, ATXN1, AUTS2, B4GALT7,
BHLHE40, BUB1, C1orf21, CBFB, CCL3L3, CCL4, CCL5, CCR2, CCR5, CD226, CD40LG, CD58, CD82, CDCA7, CDH1, CDHR3, CDK6, CEMIP2, CHI3L2, CHN2, CHST12, CLCF1, CLDND1, CLIC5, CLU,
CMTR2, CNNM4, CPNE7, CPOX, CR1, CREM, CST7, CTLA4, CXCR3, CXCR6, CYB561, DDHD2, DOK2, DTHD1, DUSP10, DUSP16, DUSP2, DUSP4, EFNA4, EOGT, EOMES, EPHA4, ERN1, F2R, FADS3,
FAS, FCRL3, FOSL2, FYCO1, FYN, GABARAPL1, GALM, GATA3, GFOD2, GGT1, GLB1, GLIPR2, GLUL, GNG2, GNLY, GNPNAT1, GOLGA2, GPR68, GPRIN3, GZMA, GZMH, GZMK, HELZ2, HEMK1, HLA-DMA,
HLA-DMB, HLA-DPA1, HLA-DRA, HLA-DRB1, HMGB3, HNRNPLL, IDH1, IFNG, IGFBP3, IL10RA, IL2RB, IL9R, IQGAP2, IQSEC1, ITGA1, ITGB1, ITPRIPL1, JAKMIP1, JOSD1, KIAA0040, KLRA1P, KLRB1, KLRD1, KLRG1, LAG3,
LGALS1, LGALS3, LL22NC03-24A12.9, LMNA, LRIG1, LRRC2, LYST, MAF, MAN1A1, MAN2B2, MAP3K5, MAP3K8, MESP1, METRNL, MGST2, MICAL2, MKI67, MLF1, MLLT10, MPST, MPZL3, MS4A1, MSC, MXRA7, MYBL1,
MYO18A, MYO1F, MYO1G, NBEAL2, NCDN, NCF4, NF1, NIBAN1, NINJ2, NKG7, NR3C1, NUSAP1, OPTN, OSCAR, OTUD4, PARP15, PATL1, PCSK5, PDE4DIP, PHACTR2, PHLDA2, PHLDB2, PHLPP2, PI4K2B, PIK3R1,
PIP4K2C, PLAAT3, PLCXD2, PLEK, PLEKHO2, PLPP5, PMAIP1, PPP1R16B, PPP4R1, PRDM1, PRF1, PRR5L, PSME4, PTGDR, PTGER2, PTTG1, PYHIN1, PZP, RAB27A, RGPD1, RGS1, RGS2, RNF19A, RP11-435I10.4, RPL38P4,
RTKN2, RTL6, S100P, SENP1, SESN3, SETD2, SGPL1, SH2D2A, SLA, SLAMF1, SLAMF7, SLC25A32, SLF1, SLFN11, SMAD3, SP140, SPAG1, SRGN, ST6GALNAC2, STOM, SUV39H1, SYT11, TBX21, TENT5C, TGFBR3,
TGM1, TIAM1, TIGIT, TNFAIP3, TNFRSF18, TNFRSF1B, TNIP3, TOX, TP53I11, TPRG1, TRBV7-7, TRGC2, TRGV9, TTYH2, VASH1, VAV3, VXN, WDR47, WHRN, WWC3, XCL2, ZEB2, ZNF683, ZNF704, ZNF81

Down-regulated or lower (250):
ABCB1, ABCC4, ABCD2, ABHD14A-ACY1, ACSM3, ACTN1, ACY1, ADTRP, AIF1, AIMP2, AMN, ANO10, ANXA2R, APBA2, APEX1, ARHGEF18, AUH, BEND5, BEX3, BLVRB, BZW2, C1QBP, C8orf58, CA6, CARMIL1,
CARS1, CASP10, CCR7, CD79A, CD9, CDK2, CEACAM21, CELA1, CENPV, CERS6, CHKA, CLEC11A, CLK2, CLMB, COL6A2, COQ7, CPQ, DDX21, DDX31, DGKD, DHX32, DPEP2, DTNBP1, E2F5, E2F6,
ECRG4, EEF1B2, EFNA1, EIF2S3, EIF4EBP3, ENO1, EPHX2, ERMN, ERP27, ETF1, EXOSC5, FAM216A, FCER1G, FDXACB1, FEM1C, FH, FHIT, FSD1, G6PC3, GAL3ST4, GCSH, GCSHP5, GEMIN4, GIMAP7, GLRX,
GRWD1, GSTM2, GSTM3, GTF3A, HLA-DOA, HMGXB4, HSBP1L1, IDUA, IFITM3, IFRD2, IGF1R, IPO4, ISYNA1, ITGA6, JMJD4, KLHDC1, KLHL3, LDHB, LDLRAP1, LEF1, LGALS3BP, LLNLR-285B5.1, LRRC23, LRRN3, LYPD3,
MAL, MARCHF3, MARF1, MASTL, MDS2, MEST, METAP1D, METTL1, METTL25, MFSD12, MMP28, MPI, MRPL30, MRPS6, MTIF2, MYB, MYC, MYO15B, NAA16, NEU3, NME1, NME1-NME2, NOG, NOP16, NPEPL1,
NRF1, NRIP1, NT5E, NUAK2, NUCB2, OPN3, OTUD7A, OXNAD1, OXR1, PADI4, PAK1, PASK, PDK1, PDRG1, PECAM1, PER1, PIK3CG, PIK3IP1, PKIG, PLAC8, PLAG1, POLR1C, POLR3B, POLR3H, POMC,
PPFIBP2, PPRC1, PRKAR1B, PRMT2, PRR14L, PRRT1, PRSS21, PRXL2A, PSMA8, PTPN6, PTPRK, RAB34, RAPGEF6, RASA4, RASGRF2, RASGRP2, REG4, RETREG1, RFESD, RNF157, RP11-15J10.1, RP11-15K19.2, RP13-512J5.1, RP3-477M7.5, RPL17-C18orf32,
RRP9, S100B, SCCPDH, SDAD1, SELL, SERPINB6, SERPINF1, SH3RF3, SIAH1, SLC12A6, SLC8B1, SMIM11, SMN1, SMYD2, SNN, SPART, SPRY1, SREBF1, STRIP1, SULT1A1, SWSAP1, SYNGR1, TACC3, TCAIM, TGFBR1,
TMEM220, TMIGD2, TNFSF13B, TPM3P9, TRABD2A, TRAF3IP3, TRAV30, TRAV38-2DV8, TRAV41, TRBV13, TRBV4-1, TRBV4-3, TRBV5-6, TRBV7-3, TRGV3, TRIM32, TRIT1, TRMT61A, TSEN2, TSFM, TSPAN3, TSPAN6, TXK, UBASH3B, UBE2E2,
URB1, VPS16, VPS33B, VPS51, VSIG1, WDR25, WHAMMP2, WHR1, WRN, YRDC, ZNF202, ZNF219, ZNF235, ZNF346, ZNF419, ZNF439, ZNF550, ZNF613, ZNF677, ZNF69, ZNF815P, ZNF823, ZNF862, ZNF879, ZNHIT2
